GSE139325_2_v_3_cd36_mouse
Mus musculus (genes given as human orthologs), Harmonizome dataset RummaGEO Gene Perturbation Signatures

spleen strain foxp3 yfpcre+/+ age 8 weeks wt (foxp3 yfp+) treg vs ko tumor strain cd36floxed foxp3 yfpcre+/ age 8 weeks cd36 (foxp3 yfp+) melanoma infiltrated treg yumm1.7 deficient (RummaGEO, )

Study: GSE139325
Link: https://rummageo.com/term-search?q=GSE139325
Set type: gene perturbation
Association: gene-gene perturbation associations by differential expression of genes across RNA-seq samples from NCBI GEO
Measurement: gene expression by RNA-seq

Increased expression (108):
- ACOD1 (aconitate decarboxylase 1)
- AHNAK (AHNAK nucleoprotein)
- AK4 (adenylate kinase 4)
- ANKRD37 (ankyrin repeat domain 37)
- ANXA1 (annexin A1)
- ANXA2 (annexin A2)
- ATF3 (activating transcription factor 3)
- ATP5F1D (ATP synthase F1 subunit delta)
- B2M (beta-2-microglobulin)
- BACE2 (beta-secretase 2)
- CCN4 (cellular communication network factor 4)
- CCR2 (C-C motif chemokine receptor 2)
- CD28 (CD28 molecule)
- CD52 (CD52 molecule)
- CD70 (CD70 molecule)
- CEP131 (centrosomal protein 131)
- CKAP4 (cytoskeleton associated protein 4)
- CKS2 (CDC28 protein kinase regulatory subunit 2)
- CLK1 (CDC like kinase 1)
- CNNM1 (cyclin and CBS domain divalent metal cation transport mediator 1)
- COXFA4L3 (cytochrome c oxidase associated subunit FA4L3)
- CPM (carboxypeptidase M)
- CTLA4 (cytotoxic T-lymphocyte associated protein 4)
- CYP2E1 (cytochrome P450 family 2 subfamily E member 1)
- DAPK2 (death associated protein kinase 2)
- DCLK1 (doublecortin like kinase 1)
- DDX25 (DEAD-box helicase 25)
- DENND4A (DENN domain containing 4A)
- DGAT1 (diacylglycerol O-acyltransferase 1)
- DUSP1 (dual specificity phosphatase 1)
- DUSP23 (dual specificity phosphatase 23)
- DUSP5 (dual specificity phosphatase 5)
- EGLN1 (egl-9 family hypoxia inducible factor 1)
- FAAP100 (FA core complex associated protein 100)
- FAM110A (family with sequence similarity 110 member A)
- FOS (Fos proto-oncogene, AP-1 transcription factor subunit)
- GALNT3 (polypeptide N-acetylgalactosaminyltransferase 3)
- GJA8 (gap junction protein alpha 8)
- GLIS2 (GLIS family zinc finger 2)
- GPAT4 (glycerol-3-phosphate acyltransferase 4)
- GPR55 (G protein-coupled receptor 55)
- H2AX (H2A.X variant histone)
- H3-3B (H3.3 histone B)
- HSP90AA1 (heat shock protein 90 alpha family class A member 1)
- HSPA1A (heat shock protein family A (Hsp70) member 1A)
- ICOS (inducible T cell costimulator)
- IFNGR1 (interferon gamma receptor 1)
- IL2RB (interleukin 2 receptor subunit beta)
- IRS2 (insulin receptor substrate 2)
- ITGAV (integrin subunit alpha V)
- JAG1 (jagged canonical Notch ligand 1)
- JUN (Jun proto-oncogene, AP-1 transcription factor subunit)
- JUND (JunD proto-oncogene, AP-1 transcription factor subunit)
- KCNK5 (potassium two pore domain channel subfamily K member 5)
- KLF6 (KLF transcription factor 6)
- KRT72 (keratin 72)
- LAT2 (linker for activation of T cells family member 2)
- LTB4R (leukotriene B4 receptor)
- MUC20 (mucin 20, cell surface associated)
- MUCL3 (mucin like 3)
- MYOM1 (myomesin 1)
- NDNF (neuron derived neurotrophic factor)
- NR4A2 (nuclear receptor subfamily 4 group A member 2)
- ODC1 (ornithine decarboxylase 1)
- OR52H1 (olfactory receptor family 52 subfamily H member 1)
- OR8I2 (olfactory receptor family 8 subfamily I member 2)
- PARP16 (poly(ADP-ribose) polymerase family member 16)
- PCDHA11 (protocadherin alpha 11)
- PCSK1 (proprotein convertase subtilisin/kexin type 1)
- PERP (p53 apoptosis effector related to PMP22)
- PGK1 (phosphoglycerate kinase 1)
- PLK2 (polo like kinase 2)
- PPP1R3B (protein phosphatase 1 regulatory subunit 3B)
- QRICH2 (glutamine rich 2)
- RAMAC (RNA guanine-7 methyltransferase activating subunit)
- RASD1 (ras related dexamethasone induced 1)
- RBM3 (RNA binding motif protein 3)
- RORA (RAR related orphan receptor A)
- RPS27A (ribosomal protein S27a)
- SACK1D (scaffolding CK1 anchoring protein D)
- SACK1G (scaffolding CK1 anchoring protein G)
- SDF4 (stromal cell derived factor 4)
- SETMAR (SET and mariner transposase domain methyltransferase)
- SH2D2A (SH2 domain containing 2A)
- SKA1 (spindle and kinetochore associated complex subunit 1)
- SLC25A38 (solute carrier family 25 member 38)
- SLC3A2 (solute carrier family 3 member 2)
- SNX18 (sorting nexin 18)
- SPAG9 (sperm associated antigen 9)
- SQSTM1 (sequestosome 1)
- SRSF12 (serine and arginine rich splicing factor 12)
- STX19 (syntaxin 19)
- TENT5A (terminal nucleotidyltransferase 5A)
- TG (thyroglobulin)
- TIGIT (T cell immunoreceptor with Ig and ITIM domains)
- TIPARP (TCDD inducible poly(ADP-ribose) polymerase)
- TMEM39A (transmembrane protein 39A)
- TNFRSF18 (TNF receptor superfamily member 18)
- TNFSF9 (TNF superfamily member 9)
- TRIB1 (tribbles pseudokinase 1)
- TSPAN17 (tetraspanin 17)
- TUBB6 (tubulin beta 6 class V)
- UBALD2 (UBA like domain containing 2)
- UHRF2 (ubiquitin like with PHD and ring finger domains 2)
- VIM (vimentin)
- VPS37D (VPS37D subunit of ESCRT-I)
- ZFP36 (ZFP36 zinc finger CCCH-type)
- ZFP36L1 (ZFP36 like 1 zinc finger CCCH-type)

Decreased expression (36):
- APEX1 (apurinic/apyrimidinic endodeoxyribonuclease 1)
- CA11 (carbonic anhydrase 11 (inactive))
- CHRD (chordin)
- COL15A1 (collagen type XV alpha 1 chain)
- DEGS2 (delta 4-desaturase, sphingolipid 2)
- EIF4B (eukaryotic translation initiation factor 4B)
- EPS8L1 (EPS8 signaling adaptor L1)
- EVL (Enah/Vasp-like)
- GPR83 (G protein-coupled receptor 83)
- ITGA4 (integrin subunit alpha 4)
- IZUMO1R (IZUMO1 receptor, JUNO)
- KIF3C (kinesin family member 3C)
- MAJIN (membrane anchored junction protein)
- NXNL1 (nucleoredoxin like 1)
- PDZK1IP1 (PDZK1 interacting protein 1)
- PECAM1 (platelet and endothelial cell adhesion molecule 1)
- POU2F2 (POU class 2 homeobox 2)
- RALGPS2 (Ral GEF with PH domain and SH3 binding motif 2)
- RPL12 (ribosomal protein L12)
- RPL28 (ribosomal protein L28)
- RPL37A (ribosomal protein L37a)
- RPL8 (ribosomal protein L8)
- RPLP1 (ribosomal protein lateral stalk subunit P1)
- RPS15 (ribosomal protein S15)
- RPS17 (ribosomal protein S17)
- RPS21 (ribosomal protein S21)
- RPS8 (ribosomal protein S8)
- RPSA (ribosomal protein SA)
- SFRP2 (secreted frizzled related protein 2)
- SH3GL3 (SH3 domain containing GRB2 like 3, endophilin A3)
- SLC5A11 (solute carrier family 5 member 11)
- SNN (stannin)
- TMEM121B (transmembrane protein 121B)
- WAS (WASP actin nucleation promoting factor)
- WDR38 (WD repeat domain 38)
- WNT3 (Wnt family member 3)
